Organism: Homo sapiens
Source: Enrichr library LINCS L1000 Chem Pert Consensus Sigs
Set type: genes differentially expressed after treatment with a drug or compound
Resource: https://maayanlab.cloud/sigcom-lincs/#/Download

Up-regulated or higher (250):
ABCG2, ABL1, ACAT1, ACD, ADAMTS1, ADGRA3, AGBL5, ALDOB, AMIGO2, AMZ2, ANGPTL4, ANXA3, AP2B1, APLP1, AQP1, ARHGAP29, ARHGDIB, ARPP19, ASB9, ATG3, BANK1, BDH1, BEND5, BHMT, BPGM,
BRD3OS, CA12, CALB1, CAMK2N1, CARMIL1, CASP7, CCDC88C, CCL18, CCNB1, CCNE2, CD2AP, CDH16, CDH6, CENPE, CEP170, CERS2, CFLAR, CLIC3, CLTB, CNOT4, COL4A5, COL9A3, CPS1, CSGALNACT1, CSRP2,
CTBP2, CTSC, CXADR, CXCR4, CYP1A1, CYP4A11, DALRD3, DEFA5, DEFA6, DIAPH1, DNAAF1, DUSP14, DUSP22, DYNLT3, E2F2, ECI2, EDF1, EDN3, EIF1AY, ELMO1, EMP3, EMX2, ENC1, EPHA3, ETNPPL,
FABP6, FAM107A, FAR2, FBN2, FBXL5, FCRL2, FEZ1, FEZ2, FGD6, FLNA, FNBP1L, FNDC3B, FOXD1, FOXF1, FRMD4B, FSD1, FSTL3, FXYD5, FZD7, GADD45B, GALNT14, GALNT3, GHR, GPM6A, GPR88,
GREM1, GSPT1, GUK1, HACD3, HERC5, HMGA2, HOMER3, HOXB6, HOXB7, HPD, HSPA2, IARS2, IFIT1, IFITM1, IFITM2, IFT57, INHBA, INPP4B, IPO13, IQCE, ISG15, JUN, KCNJ15, KCNJ16, KCNN3,
KCTD12, KDM3A, KIF23, KLK10, KLK11, KRT7, LGALS1, LGALS4, LRRC23, LTBP2, LUZP1, MAGEA1, MAP7, MELK, METRN, MLC1, MLLT3, MMADHC, MRPS16, MSRA, MUC2, MYBL2, MYLK, MYO1B, NAT1,
NDP, NEDD9, NIT2, NME4, NOL3, NOTCH1, NPR3, NVL, OGDHL, OLA1, ORAI2, PALLD, PAQR6, PDE10A, PELI1, PHIP, PIH1D1, PLPPR1, PLTP, PMEPA1, POGK, PPP1R26, PROM1, PRPF40A, PRPSAP1,
PSMA2, PTPRK, RAB4A, REG1A, REG1B, REG3A, RHOB, RHOC, RIOX2, RNH1, SALL1, SCGB1A1, SEC14L1, SERPINB6, SIK1, SLC12A2, SLC1A1, SLC25A14, SLC27A2, SLC2A4RG, SLC2A5, SLC30A1, SLC75A1, SLC7A5, SMAD7,
SMARCA2, SMTN, SMYD2, SORBS3, SORL1, SPAG4, SPATA20, SPOCK1, SST, STAP1, SULF1, SYNE2, SYNM, TARBP1, TBC1D1, TBX2, TCTN1, TENT5C, TGFA, THSD7A, TKTL1, TLK2, TMSB15A, TNNT1, TSPAN1,
TSPAN13, TSPAN4, TTF1, UBB, UBE2C, UBE2D2, UBE2M, VAMP8, VNN1, VSIG4, VTCN1, YME1L1, YTHDF1, ZBED2, ZBTB18, ZFP36L2, ZNF134, ZNF211, ZNF217, ZNF304, ZNF329, ZNF395, ZNF467, ZNF544, ZNF586

Down-regulated or lower (246):
A2M, ADGRG2, AFP, AHR, AKAP12, AKR1B10, ALDH2, ALDH3A2, AMPH, ANK2, APOD, ASCL1, ATP1A1, ATP2A2, AUH, AZGP1, BAG3, BCL6, BEX3, BEX4, BID, BTN3A1, BTN3A3, C3, CA2,
CACNA1A, CACNA2D2, CADPS2, CD1A, CD1E, CD36, CD58, CDC20, CES1, CHI3L1, CHN1, CHRDL1, CLEC7A, COL14A1, COL15A1, COL1A2, COL3A1, COL6A3, COLEC12, COMT, COQ8A, CP, CPE, CPM, CPVL,
CREB3L1, CRISPLD2, CSF2RB, CST3, CX3CR1, CXCL9, CYP4B1, DCN, DDR2, DHCR24, DLK1, DNAJA3, DNAJB6, DPP4, DUSP6, EGFL6, EGR2, ELOVL5, EMP1, ENOPH1, ENPP1, EPB41L1, EPHX1, EREG, ETS1,
ETS2, FAM117A, FCER1A, FGG, FGL2, FKBP1B, FTO, G0S2, GAREM1, GAS1, GBP1, GBP2, GCH1, GPC3, GPM6B, GPR183, GSTA4, GSTT1, GTPBP8, GYG2, HBB, HLA-DQA1, HMOX1, HNMT, HSPA13,
ID4, IFI30, IGF1, IGFBP4, IL1R1, IL1RN, INSIG1, IPCEF1, IRS1, ITM2A, KAZN, KIAA0513, KLHL21, KRT10, KRT15, KRT16, KRT23, KRT6A, LAPTM4B, LCK, LEF1, LGALS2, LGMN, LRIG1, LRRC17,
LSR, LUM, LY96, LYZ, MAFB, MAGEA3, MAGEA6, MAGED1, MANSC1, MATN2, MORC4, MTA1, MYH10, NDEL1, NDRG2, NEFH, NFKBIB, NID1, NMU, NPTXR, NPY, NR4A2, NUCKS1, NUSAP1, OGN,
OLFM1, OXA1L, PACSIN2, PADI2, PARP2, PBX1, PDE4DIP, PDGFRA, PDGFRB, PDGFRL, PDZD2, PEG10, PEG3, PHLDA1, PID1, PIGB, PIK3R1, PLCXD1, PLEKHA5, PLEKHJ1, PLEKHM1, PLSCR4, PLXDC1, PPIF, PRDX2,
PRKAR2B, PTPRC, PTPRE, PTPRN2, RAD23B, RAD51C, RALGDS, RARRES2, RBBP8, RBP1, RET, RGCC, RGS1, RHOBTB3, RIN2, RNASE6, S100A14, S100A7, S100A8, SAMSN1, SCD, SCG2, SCG5, SCGB1D2, SCGB2A1,
SCGB2A2, SCML1, SCNN1A, SCRIB, SEMA3C, SEMA4C, SERINC5, SERPINA5, SERPINB4, SERPINB9, SFRP4, SFTPD, SHOX2, SLC27A3, SLC38A2, SLC39A14, SMCO4, SNAP29, SNX7, SOBP, SPTSSA, SRD5A1, SSBP2, STAR, SUSD4,
TBC1D31, TBC1D4, TCEAL9, TFRC, THBS4, TJP3, TMEM45A, TNFAIP2, TNFAIP6, TRIB2, TSC22D3, TSPYL5, TST, TUBB2A, TUBB6, TWIST1, VDR, XYLT1, ZFP36L1, ZFPM2, ZWINT

Gene list: Exifone
